Sivelestat (sodium tetrahydrate)_NCI-H460
Homo sapiens, Harmonizome dataset Tahoe Therapeutics Tahoe 100M Perturbation Atlas

Sivelestat (sodium tetrahydrate) perturbation in NCI-H460 cell line (Tahoe Therapeutics)

Set type: drug perturbation
Association: gene-drug perturbation associations by differential expression of gene following drug perturbation
Measurement: gene expression by RNA-seq

Increased expression (100):
- ASPH (aspartate beta-hydroxylase)
- EFNA5 (ephrin A5)
- GAPDH (glyceraldehyde-3-phosphate dehydrogenase)
- MCL1 (MCL1 apoptosis regulator, BCL2 family member)
- DST (dystonin)
- MDM2 (MDM2 proto-oncogene)
- FNDC3B (fibronectin type III domain containing 3B)
- GBE1 (1,4-alpha-glucan branching enzyme 1)
- PDE10A (phosphodiesterase 10A)
- CDH11 (cadherin 11)
- PM20D1 (peptidase M20 domain containing 1)
- P4HB (prolyl 4-hydroxylase subunit beta)
- LIMCH1 (LIM and calponin homology domains 1)
- VCL (vinculin)
- PCBP2 (poly(rC) binding protein 2)
- COL5A2 (collagen type V alpha 2 chain)
- PSD3 (pleckstrin and Sec7 domain containing 3)
- ZC3HAV1 (zinc finger CCCH-type containing, antiviral 1)
- INTS6 (integrator complex subunit 6)
- PKM (pyruvate kinase M1/2)
- GRAMD1B (GRAM domain containing 1B)
- TRIO (trio Rho guanine nucleotide exchange factor)
- COL8A1 (collagen type VIII alpha 1 chain)
- SAMD4A (sterile alpha motif domain containing 4A)
- PTEN (phosphatase and tensin homolog)
- GPC6 (glypican 6)
- NRCAM (neuronal cell adhesion molecule)
- KYNU (kynureninase)
- RPS23 (ribosomal protein S23)
- POLR2A (RNA polymerase II subunit A)
- DOCK4 (dedicator of cytokinesis 4)
- ASH1L (ASH1 like histone lysine methyltransferase)
- RPL31 (ribosomal protein L31)
- HSP90B1 (heat shock protein 90 beta family member 1)
- ZSWIM6 (zinc finger SWIM-type containing 6)
- TBC1D8 (TBC1 domain family member 8)
- CTIF (cap binding complex dependent translation initiation factor)
- KDM6A (lysine demethylase 6A)
- SMOC1 (SPARC related modular calcium binding 1)
- TXNRD1 (thioredoxin reductase 1)
- USP9X (ubiquitin specific peptidase 9 X-linked)
- LDHA (lactate dehydrogenase A)
- BIRC6 (baculoviral IAP repeat containing 6)
- CRIM1 (cysteine rich transmembrane BMP regulator 1)
- MGAT5 (alpha-1,6-mannosylglycoprotein 6-beta-N-acetylglucosaminyltransferase)
- HERC4 (HECT and RLD domain containing E3 ubiquitin protein ligase 4)
- NEK7 (NIMA related kinase 7)
- PLEKHA5 (pleckstrin homology domain containing A5)
- MYOF (myoferlin)
- AP1S3 (adaptor related protein complex 1 subunit sigma 3)
- SETX (senataxin)
- RBM39 (RNA binding motif protein 39)
- CTSC (cathepsin C)
- PDE4D (phosphodiesterase 4D)
- RAD51B (RAD51 paralog B)
- EPB41L3 (erythrocyte membrane protein band 4.1 like 3)
- MON2 (MON2 regulator of endosome-to-Golgi trafficking)
- PRKN (parkin RBR E3 ubiquitin protein ligase)
- ASCC3 (activating signal cointegrator 1 complex subunit 3)
- SLC2A13 (solute carrier family 2 member 13)
- ATXN1 (ataxin 1)
- RCOR1 (REST corepressor 1)
- GSK3B (glycogen synthase kinase 3 beta)
- PABPC1 (poly(A) binding protein cytoplasmic 1)
- MCTP1 (multiple C2 and transmembrane domain containing 1)
- SCFD1 (sec1 family domain containing 1)
- SLC39A8 (solute carrier family 39 member 8)
- SDK1 (sidekick cell adhesion molecule 1)
- ANKRD11 (ankyrin repeat domain 11)
- EXT1 (exostosin glycosyltransferase 1)
- MSN (moesin)
- MED13L (mediator complex subunit 13L)
- RPS13 (ribosomal protein S13)
- EEF2 (eukaryotic translation elongation factor 2)
- PTK2 (protein tyrosine kinase 2)
- USP34 (ubiquitin specific peptidase 34)
- ZFAND3 (zinc finger AN1-type containing 3)
- COL4A6 (collagen type IV alpha 6 chain)
- TGFBR1 (transforming growth factor beta receptor 1)
- DCBLD2 (discoidin, CUB and LCCL domain containing 2)
- ARIH1 (ariadne RBR E3 ubiquitin protein ligase 1)
- MAML3 (mastermind like transcriptional coactivator 3)
- GLS2 (glutaminase 2)
- CSGALNACT1 (chondroitin sulfate N-acetylgalactosaminyltransferase 1)
- DYNC1H1 (dynein cytoplasmic 1 heavy chain 1)
- ZCCHC7 (zinc finger CCHC-type containing 7)
- KMT2C (lysine methyltransferase 2C)
- VMP1 (vacuole membrane protein 1)
- TRIP12 (thyroid hormone receptor interactor 12)
- ENO1 (enolase 1)
- HIVEP2 (HIVEP zinc finger 2)
- SFPQ (splicing factor proline and glutamine rich)
- TAF15 (TATA-box binding protein associated factor 15)
- HERPUD1 (homocysteine inducible ER protein with ubiquitin like domain 1)
- ANKRD17 (ankyrin repeat domain 17)
- AKAP13 (A-kinase anchoring protein 13)
- IGF2BP3 (insulin like growth factor 2 mRNA binding protein 3)
- PHLDA1 (pleckstrin homology like domain family A member 1)
- NBAS (NBAS subunit of NRZ tethering complex)
- RTN4 (reticulon 4)

Decreased expression (100):
CD55, FN1, CYP1B1, NAMPT, VIM, TFPI2, SOX4, TMSB10, NAP1L1, RPL12, PDE3A, DPP10, TPT1, STC1, INHBA, RPL26, CXCL8, SLC7A2, TM4SF1, ADAMTS6, TNFAIP3, DDIT4, RPLP1, RPLP0, S100A6,
TMSB4X, BZW1, SLC16A6, CCDC68, ITGA2, IL6, PLCB1, HSPD1, FNDC3A, CTSL, ERC2, RPS3, HSP90AB1, IER3, ESM1, NPM1, PITPNC1, TGFBI, PRSS23, FOXC1, ZBTB38, ADGRD1, NTN4, PCDH9, MT2A,
TAF1D, RPL18, SEMA3D, CLMP, PRRC2C, RGS2, EIF4A1, B2M, YBX3, RPS12, PTMA, BTG1, MXI1, SET, NPEPPS, CBX3, RAB31, CACNA2D3, RASSF8, PTPN12, PMAIP1, HLA-B, PNRC1, NACA, CRLF2,
CHL1, IFIH1, NT5C2, ABLIM1, RPL36A, TIMP1, RPL32, OSMR, OXSR1, RACK1, SOX6, RAI14, KPNB1, LSAMP, BMERB1, BHLHE40, WARS1, SLC25A36, RPL30, DUSP4, CXCL1, KDM3A, GJA1, WSB1, QPCT
